# CXCR3

Organism: Homo sapiens
Source: Harmonizome dataset LINCS L1000 CMAP CRISPR Knockout Consensus Signatures
Set type: gene perturbation
Association: gene-gene associations by differential expression of gene A following perturbation of gene B
Measurement: gene expression by L1000 assay

chemokine (C-X-C motif) receptor 3. This gene encodes a G protein-coupled receptor with selectivity for three chemokines, termed CXCL9/Mig (monokine induced by interferon-g), CXCL10/IP10 (interferon-g-inducible 10 kDa protein) and CXCL11/I-TAC (interferon-inducible T cell a-chemoattractant). Binding of chemokines to this protein induces cellular responses that are involved in leukocyte traffic, most notably integrin activation, cytoskeletal changes and chemotactic migration. Alternatively spliced transcript variants encoding different isoforms have been found for this gene. One of the isoforms (CXCR3-B) shows high affinity binding to chemokine, CXCL4/PF4 (PMID:12782716). [provided by RefSeq, Jun 2011] (NCBI Entrez Gene Database, 2833)

Increased expression (250):
EEF1A2, RB1, RPS4Y1, BHLHE41, PDE4B, GUSBP3, CDC20, LOXL1, MS4A4A, MCOLN1, TADA2A, HSD11B1, ATP8A1, MEF2C, TMSB15A, KRT7, TPD52, ELK3, HOPX, CPM, F2R, CRK, C9, FKBP11, CXCL12,
NEAT1, TMEM176B, RGS1, SERPINB9, PUF60, NFIB, CCDC86, FBP1, LGALS1, DACH1, IGF1, FSTL1, FHL1, C7, CLEC11A, CHST15, RARRES2, SLC1A1, NES, KLF6, PKIA, PRMT1, CD81, ERG, SEL1L3,
FAR2, RFC2, TSPAN12, CD53, EEF1D, PDLIM3, PSMC3, ANOS1, NPY, THY1, KLHL41, MOXD1, DCN, PSAP, CDO1, UGT2B4, NR2F1, SDC1, FPGS, CYP2E1, COL4A3, MYBPC1, CCP110, CRIP2, UBE2S,
UBE2G2, SPINK2, AOX1, ADH1B, COLEC11, CD93, HCLS1, BGN, MYBL2, ENO3, RARRES1, HBB, FCGR3B, ACTA1, ZW10, LIG1, GAL, RBM3, CYTIP, RGS5, PPP1CA, CD320, ZBTB20, PABPC4, IMPDH2,
POU2AF1, LIMCH1, ZFHX4, GNAI2, RXYLT1, NNMT, CD163, BCHE, UBXN7, DDR2, CCL4, ATP5F1D, ABCA8, IRS2, DKK2, FUS, CLDN10, KDM5D, MYOT, CNR1, PRPF19, PLA2G2A, PPID, SLC25A6, CRP,
EIF1AY, NUSAP1, MTHFD1, IGFBP2, LYZ, UGT2B28, MYRIP, ACTN1, SACS, CTSS, PPP1R14B, UNG, RCBTB2, TSPAN8, DDOST, SMARCD2, GANAB, F13A1, JADE1, NPY1R, POLR2L, PALMD, EIF5A, C1orf115, TYRP1,
TIMP4, CHN2, UBR7, NTAN1, LAPTM5, ABCB1, UQCRC1, S100A8, RPL14, PLIN3, TMED9, TWIST1, DCAF10, CD14, CYP2C8, PRR11, CCL18, LPCAT1, ZEB2, MYL1, FGFR1, MRPS16, DPYSL3, SEPTIN11, SPON2,
DHFR, JCHAIN, NCF2, VSIG4, ACTN2, ME3, FABP7, SERPINB6, TNNI1, FEN1, CCNF, LRRC37A3, GPD1L, ITSN1, RAPSN, ANXA5, MTA1, SLC2A5, MYL11, CD52, OAZ1, RAPGEF4, BATF3, FKBP2, GTF2H2B,
PPARG, EGR2, GPX1, SPARCL1, NDUFAF3, LMO2, IFRD2, P4HB, NDUFS7, SUV39H1, AIF1, G0S2, GBA1LP, ALOX15B, MCM5, ACSL1, MCM2, EPRS1, CLU, APCS, INSR, SPARC, ADI1, SRSF1, FANCL,
GGA1, PSMD3, NANOG, MAP7, SRGN, DENND4C, CD200, NPTX2, CSRP3, NCAPD2, RSL1D1, SLN, NPIPB3, AKR7A3, LAT2, PFAS, GATM, C5AR1, PDGFRA, ELP5, GPM6A, ZNF136, SPRY1, RHOA, SH2B2

Decreased expression (249):
XIC, CHP1, TLCD3A, GPRC5A, FXYD3, CCL20, GPNMB, IGF2BP3, KRT15, STC2, VTCN1, STK26, KRT19, GPC3, KYNU, TGFBI, GSTM3, ISG15, IFIT1, GALNT3, FGG, TM4SF1, CEMIP, ASNS, AKR1C2,
AFP, DLX5, MX2, LGALS3BP, MICAL2, SLC2A1, NQO1, CA12, LAPTM4B, SCGB2A2, PTP4A1, GCH1, PLAAT4, IFI27, LGALS2, PEG3, MATN2, JAG1, ANXA4, SCGB1D2, TRIB3, CLTB, BIK, SVIL, KDM5A,
TXNDC9, ALDH2, IFI44L, CNPY3, TRIM22, NUPR1, WT1, IKBKE, FGB, ELF4, HERC6, GALNT1, MX1, PANK2, RGS10, RPA3, PRSS8, HOXC10, COL9A2, ADD3, SCGB2A1, CNTN1, CYP4B1, SERPINA5, KLHL21,
SERPINA3, GCNT3, YPEL5, PIK3CB, RABGAP1L, RCAN1, APOBEC3B, AKR1C1, ARG2, YAP1, KRT16, RALB, KLF4, C1GALT1, AMDHD2, EMP1, TOB1, PENK, BTG1, AOC1, SPRR2B, ATP6V0E1, GDF15, TNFAIP3, MINK1,
ANXA9, SLC2A3, F5, CFB, RIGI, SERPINB2, C3orf52, GPX2, ZNF148, RNF128, DLK1, SLC6A14, PRODH, LRP8, SPAG1, ENC1, JARID2, PEG10, APOB, THBD, NTS, FOXC1, PIR, TNFSF10, STAT6,
GSTO1, TNC, HDAC9, FGA, MUC1, DYRK3, MOCOS, SEC24A, LIMK2, IGSF1, MXI1, FOLR1, VAMP8, CEACAM1, PLOD2, SLC30A1, SAT1, ACKR3, HMGN3, CREB3L2, GLUD1, PDCD10, ACAN, IFI6, CD7,
MAST4, CX3CL1, UGCG, HK2, RTP4, ATP2C1, TPSAB1, IL1RN, XPNPEP1, FAM162A, B4GALT1, LOX, POLR2D, WFDC2, PYCARD, NT5E, HSPA2, DDX60, COL4A5, KRT14, DYNC1LI2, ARF3, LBH, TBC1D9B, ABCD3,
CITED2, TJP2, IFI44, PRAME, ZC3HAV1, GSN, CYP1A1, EAPP, RIT1, DUSP9, VEGFA, LEPROTL1, ITCH, CETN2, FCGBP, NUP50, HIC2, LRRC8D, SH3TC1, CYP1B1, IL6ST, ISG20, RAP2A, KRT23, EPHA4,
VIL1, MBL2, PTGES, SULT1A1, FIS1, SELENBP1, ACSF2, LYPLA1, NEDD9, KIAA0513, ENDOD1, MICB, HAS1, TENT5A, LEF1, OSR2, VGLL1, BPGM, OAS1, ASXL2, DSP, PLPP3, SPIB, SAMD9, DSG3,
DCP2, GSK3B, GRAMD2B, UVRAG, BTG2, CXCL11, TGFBR2, RSAD2, SLC25A13, CDKN1B, SCO2, PHACTR2, CYP24A1, TNFAIP8, KLF9, OAS2, SPEN, CSRP1, TMEM131, ARHGAP5, HOXD1, GOLIM4, HGD, NOTCH2

Link: https://ncbi.nlm.nih.gov/gene/2833
